Organism: Homo sapiens
Source: Enrichr library RummaGEO DrugPerturbations 2025
Set type: genes differentially expressed after treatment with a drug or compound
Resource: https://rummageo.com/

Up-regulated or higher (986):
SCRN1 CXADR CNN2 KDF1 MLLT3 ZNF736 DELE1 INO80D SC5D GRAMD2B TCIRG1 RAP2A FAM89A ANGPTL6 DEF8 LRWD1 XRCC3 TGFBI PKHD1L1 B4GALNT1 UBXN11 BICDL1 ZDHHC21 SLC35G1 DPY19L2
MTAP AQP3 NUDT17 NEK3 SLC36A4 MS4A1 FOCAD CD86 RAB30 DPEP2 JAML GSTP1 SLC9A8 COMTD1 FXYD1 PROCR HSPA2 LCK NECAB1 POLL ARL4A B4GALNT2 XKRX GCNT2 ZNF214
ZNF600 LRRC32 DHCR24 PALLD TMED8 BCL6 DNAJB11 NBPF10 FAM167A SCX RAB11FIP4 SLAMF6 VAV2 SPAG1 TLDC2 PEG10 LMBR1 GIMAP6 ANKRD36 CYP2E1 CEND1 KLHL27 GTSF1 COL4A4 TKFC
TAS2R3 DYNLT3 SNCAIP VAMP1 EPN2 LY6G5B CNFN SENP2 SLC35A4 ZDBF2 MACC1 SLC41A2 BMP8A BTG2 MEIS2 DBI PCDHGA6 MTA3 MOB3A SSR3 KIAA0319 FGF12 ZNF83 MALL SECISBP2
PACSIN1 SAMHD1 PLEKHH3 UBN2 IKZF3 IFNG GOLT1A PLCXD1 TSC22D3 WWC1 SKIL PPP1R26 AMPD3 WDR27 GATD1 TEX30 TTC14 DOCK8 RGS18 SERF2 ICAM3 MXRA8 SAMD4A PLEKHG1 BHLHA15
GPR173 EGFR ZBTB25 HSPA4L PRDX2 SLC15A2 C8orf82 GGT7 DERL3 ATM SKA1 TRIM61 HSPA1B UBR4 DST PHGDH ZXDB MRPS25 PDGFD BTAF1 NPRL2 PCDHA4 PSG2 FDPS SLC25A4
SPDYE3 MVD ENTPD4 CABLES1 CELSR3 REXO5 SLC43A3 IFT74 DAPP1 ARHGAP39 CHAMP1 PNPLA4 DNAJC15 CFAP251 ZDHHC23 ABHD11 KDM4B ASB2 NCDN A4GALT PLEKHG4 COCH JAKMIP2 HCN3 KCNAB2
EFHC1 MROH1 AMZ1 RIPK3 NLRP11 FGD2 PFKFB2 PCDHA6 PABPC1L NEDD9 TNFRSF17 NCF2 HYPK ANKRD36C CTSZ EML5 MORN4 GALNT18 LOC102724023 TNNT1 TAS2R30 GP6 PCNX2 PITX2 PPP1R3E
SCN8A NICOL1 CNTNAP4 MGA SLCO3A1 PCYOX1L LSR TTBK1 CUL7 BIRC2 JAZF1 ST6GAL1 PHC3 ZNF701 NR5A2 CCDC88B SPIRE2 PHF19 UCHL1 TMEM259 HOXB4 TNRC18 PIP4K2C CIMAP1B PSEN2
CCDC144A TMEM198 NFATC2 ELL2 LRRC61 ZFC3H1 WNT10A HTATIP2 MNX1 KLRK1 MRPS33 ZKSCAN7 ANKEF1 ASNS KCNAB1 INSIG1 AZGP1 RCC1L LSMEM1 CCNI2 SLC7A8 ZC3HC1 ZNF789 RAB3IP AMZ2
SLC38A1 CD37 SLC7A11 KCNH4 GGACT LSM11 MYO1G ENAM ENPP4 TLL1 TESC MGME1 EZH2 COL4A3 PCLO NR6A1 ZNF831 TAS2R43 ZNF329 SGCE STARD4 CCNL2 LMO7 MTX3 FAM174A
EPS8L1 DDX11 TBXT TCEAL8 ITPR3 NBPF8 SLC5A3 OR4F17 NEMP1 CPSF4 DESI2 ZC2HC1A EXT1 NHERF1 NBEAL2 EFCAB12 SRXN1 L3MBTL1 CFAP119 MPZL3 DGKI CAMSAP3 NMNAT3 TESMIN BEND6
SWAP70 KCNH2 BCAS1 LRRC4 TMEM44 ENTPD7 PRRT1B GABARAPL1 LOXL2 SIM1 DAZL NKX3-1 CERS4 TFR2 SLAMF7 RLN2 HCST TM6SF1 ERFL NKTR SEL1L SMC4 STON2 RSRP1 SLC19A2
REL MIER2 BORCS8-MEF2B CD27 MZF1 GSDMA SMG1 OVOL2 PKIA SYNGR3 ADM LSM8 SEM1 DPCD CLN6 TRIM4 NKX6-3 TOX4 NFATC1 ZNF860 HMGCS1 SPPL2B WNK2 TSNARE1 EHD1
UCHL3 KIF5A THSD7B SMIM19 TNFSF8 EPS8L2 RBM11 NBPF15 MAP9 TRIQK XRRA1 RBM26 SLC2A6 AGMAT PRR33 ABLIM1 STPG1 MRPL41 LPP CPEB4 PMFBP1 CD38 GOLGA8A CARMIL2 SRRM2
CHST4 ALOX5AP ACTRT3 SYP TAGAP CKLF XKR5 RELB SERPINB9 POLI PILRB ALCAM WDR76 USHBP1 SH3TC1 SPINT2 RGCC STOX2 SLC7A3 SLC6A16 ACTR3C MFSD11 GDAP1 BMP6 BIRC3
SDR42E1 PIKFYVE MCM8 SSBP4 MORN1 GASK1A GPR183 CD48 LARS1 RUNX3 ESR2 LMCD1 LRP12 PDLIM3 ICAM5 FRK LAMA5 FBXO45 PIEZO1 SLC25A27 RND1 ENPP5 CKMT1B TEX9 HID1
OGG1 MAP3K13 TBC1D3L MINDY4 ITGA3 CTNNA2 TBX20 PTPRB CFLAR TFDP1 ARL6 NDFIP2 RNF43 SUCLG2 IL10RA MEF2B TOR4A TNFRSF10A KIAA1549L HSPA12A MTMR9 PLXNA1 THEM4 CBX7 MMP1
TRAM2 COXFA4L2 SCD PELI1 GNPDA1 GALNT12 SREBF2 SHISA9 FANCB TM9SF2 RPL39L HLA-DMA CDC42BPG ELL3 KLF15 CES4A ADPRH PIEZO2 GRAPL OR13A1 NANOS1 ARHGAP33 TREML2 LTBP1 CCNL1
TUBA4A ICA1L DMWD RFTN1 HLA-DMB APOBEC3B LILRB1 NT5C BRAF POU2F2 SYNE2 TBC1D1 CAMK4 RBMXL2 GIPR VAMP8 LPXN MYL5 TFPI PATE4 ZNF780B MTERF1 HNRNPLL ZFP14 FAM194C
PLAGL2 DNAJB2 MOGAT3 ULBP1 ETS1 KCNK1 ANK2 CNTLN NLRP14 SLC9A7 CDKN2B DUSP22 PGPEP1 NEIL1 PSMA8 RUBCN EIF5A2 SOX5 REC8 NBPF20 SYTL1 TLE3 MAP7 ANKRD7 CRHBP
RBPMS DHRS7 MAN1A1 ARHGAP24 SLC7A7 TJP2 SYT12 MIXL1 PAX9 JOSD2 IGL SARM1 IL4R CEP126 PCDHGA9 ADA2 PPP1R2 ZNF775 ZNF780A CA8 EXOG TRO SKAP2 SPINK2 SENP5
KCNA3 CFAP47 CBX1 TDRD6 EXOC3L4 WNT10B DYNC1LI2 SMIM5 RGS1 CYP2D7 MORC4 ABCA9 ONECUT2 DMTF1 SAMD10 IFNLR1 ZNF655 ZNF141 FCRLA GPT RASL10A ZBTB37 LMTK3 SEPTIN1 MGST1
KANSL1L RAB39B PIM2 CYTIP SOCS1 RUBCNL APLP2 NFE2L3 ADCK5 OR10A2 HERPUD1 COBLL1 ABHD8 FNDC11 MCOLN2 LY75-CD302 KCNC3 GSTO2 P2RY12 TUBG2 MCL1 DNAJC3 GPM6A MAB21L3 PCK2
ADAM19 CHTF8 CAPRIN2 MAB21L1 DRC4 GPRC5D CARD11 HACD4 MSMO1 LSP1 IFT80 SH3BP5 MICA GLYATL1B SPCS3 ASZ1 CLN5 GYPC CHAC1 HMCN1 TRPS1 HLA-DRB4 ABHD3 HELZ2 CXCL11
MCIDAS ID1 HVCN1 BIN2 ZC3H12D CHI3L1 IFNGR2 PGM3 CCDC141 UGGT2 OR2AG2 CHRNA6 RADX RNF175 SCN3A RHBDD2 CLEC2D KHDC1 APBB3 COTL1 STXBP5L NUAK2 GOLGA4 PAWR SLC4A8
ZNF589 RASGRP3 NAXD NLRP7 SNX22 BCL2L1 GMPPB CLIC4 NUB1 STOM KCNK12 ATP13A3 RELL1 NXPH4 NDST2 CSTA DTD1 PLEKHA6 NPIPB2 PRDX5 CTTN TJP3 JCHAIN FILIP1L SACK1H
RNF212 MED12L LACTB2 WDR97 EIF4A2 FCHSD1 PNOC SYPL1 IRF8 C1orf53 NEUROG2 CNTNAP1 SH3GLB2 ZNF718 LACC1 SLC4A10 C8orf88 LOC102724560 PCDHGC4 STX1A IFRD1 SPNS3 IRF5 TMEM185A SELPLG
DBNDD1 ACKR4 WEE1 LRIG3 ABCA7 ARHGAP9 XKR6 ACE FCRL1 NFAT5 ADCY4 LENG8 RASSF6 HOXB7 ZNF587 SLC1A4 CYTH1 USP44 SLC22A15 MMP9 CPNE5 ERVFRD-1 SQLE NPIPA8 CYSTM1
SLC20A1 SCO2 HLA-DQA1 SCN4A LTB PCNT XRCC2 CFAP73 MELTF S1PR2 BAIAP2 HPCA P2RY8 ADAM23 EZR SKI BCAR1 RHOQ BMP3 INHBC SPOCK2 WDR17 SLC16A3 HMBOX1 KMT2A
ANXA2 CKMT1A PCDHGB7 NBEA SCART1 ZNF532 DNHD1 DNAJB1 ITGB7 SLC29A4 HOXA1 ENTPD8 ACY3 CREBZF IAH1 STS FZD6 OCIAD2 GASK1B DEPTOR ZNF287 RAP1A KIFC2 CAPN14 TRIM59
CNGB3 HSH2D STXBP5 MAP4K2 TCTN1 FANCL CD1C PRDM2 POLD4 RFC4 CEP295 TMEM120A SLC22A5 PITX1 GCHFR SHOX2 AP3B2 AIF1L CADM1 NOXA1 GXYLT1 FAM81A CHIT1 RELL2 ELAPOR2
IKBKE NCR3LG1 NCF1 ADAM32 KIF3B ZNF700 ZDHHC12 STAG3 TLR7 ZNF215 MSH6 SERPINB8 YOD1 GEN1 CCDC159 MYEF2 NLRP4 FCRL3 HLA-DOB SYTL2 MIPOL1 FOXN4 PIK3IP1 PCDHGA11 ARL15
CHPF ZNF197 ZNF808 BMF CRYBB2 POLD2 WARS1 MSH2 CYP39A1 ZNF596 TANK C21orf58 STRIP2 ZNF460 CHFR C2orf68 TMEM154 CORIN PDE5A FGR KLHL9 PYROXD1 TNNI1 H4C15 ALDH2
PICK1 IRF9 SEL1L3 SACK1G ISG20 FNDC3B HEXD TRMT11 CDK5RAP3 PLPP5 CD79A DNASE1 UGT8 HPSE KHDRBS3 KATNAL2 TFAP2A GALC CNBD1 RAPH1 PDZRN3 S100Z ARG2 MYL2 STEAP1B
SLC27A2 ARHGEF12 LRATD2 SORBS2 ERFE TEAD2 PCSK5 DENND1B NRBP2 CXCR5 IDS RECQL5 VWC2 SOX11 CD52 HGSNAT FOXD1 GRPEL2 AHR CD69 CDKN2A COL6A2 MAT2A SLC17A7 COL14A1
CUX2 IFNAR2 HFE KCNA6 METRNL C18orf54 ABCA6 ACP5 GALNT6 SEMA4A NBPF11 PFN2 ERLN GPNMB CCDC110 TACR1 ANO9 LTB4R2 AIFM2 FBXL3 FASTK IGF2BP1 CCDC136 DMPK OGT
ST8SIA1 ST14 PPP1R12C ZBED6 LGMN LIMD2 LEKR1 POF1B FCRL5 BASP1 ZNF750 ZNF397 DDX17 DNAI3 SIX1 SPAG4 EML6 SNX10 TM7SF2 CSAG1 UNC13C DGKQ PLXNB2 TRIM66 FRMD5
WNT6 HOXC4 TIGD2 ANAPC11 TPCN2 SLC29A2 ZNF585A DOCK6 ATG16L2 QPCT SYCE1 COL9A2 NIPAL4 INHBE CNKSR2 ZNF804A GLS2 HSD17B8 MAP3K21 GOLGA8B SYN3 SERPINB1 GPR160 ATP6V0A1 ZFP37
HOXB3 TTLL3 FANCA MKI67 TTR LAX1 SPIB TUBB3 KLF10 KLHL5 PJVK

Down-regulated or lower (1601):
AAK1, AASS, ABCG1, ABCG2, ABHD10, ABHD13, ABHD15, ABHD17B, ABHD17C, ABHD4, ABL1, ACADVL, ACOT7, ACOT9, ACSM3, ACSM4, ACTG1, ACTN1, ACTR2, ACVR1, ADAM10, ADAMTS10, ADAMTS15, ADAMTS17, ADAMTS7,
ADARB1, ADCY1, ADCY6, ADCY9, ADD2, ADGRA2, ADGRA3, ADGRG5, ADGRL1, ADH5, ADNP2, ADPRHL1, AEBP1, AFAP1, AFDN, AFF1, AGAP1, AGFG1, AGO1, AGPAT4, AHDC1, AIDA, AJUBA, AK1, AK4,
AKAP12, AKAP7, ALDH18A1, ALDH1B1, ALDH3A2, ALDH4A1, ALG5, ALKBH3, ALS2CL, AMIGO1, AMOT, AMOTL1, AMPD2, ANKRD30B, ANKRD63, ANKRD9, ANO10, ANO6, ANP32A, ANTXR1, ANXA4, ANXA5, ANXA6, AP2B1, APBA1,
APCDD1, APEH, APEX1, APLN, APOBEC3C, APOBEC3D, APOBEC3F, APOBEC3G, APOL3, APP, APPL1, ARHGAP10, ARHGAP21, ARHGAP23, ARHGAP32, ARHGAP42, ARHGAP44, ARHGAP5, ARHGAP6, ARHGAP9, ARHGDIB, ARHGEF17, ARHGEF40, ARHGEF7, ARL17B,
ARL4D, ARL6IP5, ARMCX4, ARMCX5, ARMCX5-GPRASP2, ARMH4, ARPP21, ARRB1, ARRB2, ARRDC4, ARSD, ARSK, ARVCF, ASAP1, ASAP2, ASIC1, ASS1, ATG3, ATG4B, ATG4C, ATL3, ATN1, ATP11A, ATP1A3, ATP4B,
ATP5F1B, ATP5F1C, ATP5MC2, ATP6V0B, ATP6V0D1, ATP8B2, ATRN, B3GALNT2, B3GNT2, B4GALNT3, B4GALT1, B4GALT2, BACE1, BAG1, BAHCC1, BAZ1A, BBX, BCAR3, BCAT2, BCL11B, BCL2, BCL6B, BCORL1, BCR, BDH2,
BEND5, BEND7, BFSP1, BLNK, BLVRA, BMAL1, BMP1, BMP4, BMPR2, BMS1, BNIP2, BOLA1, BTBD3, BTK, BTNL9, BZW2, C11orf96, C14orf132, C1orf198, C1orf21, C1QBP, CA2, CACHD1, CACNA2D3, CACNB3,
CACNB4, CADM4, CALCOCO1, CALHM6, CALM3, CAMK2N1, CAMKK1, CAMKV, CAPN1, CAPN15, CAPN3, CAPRIN1, CASK, CASKIN2, CASP4, CASP6, CASP7, CBFB, CBR1, CBR3, CCDC187, CCDC50, CCDC86, CCDC91, CCND3,
CCNJL, CCRL2, CCT2, CCT3, CCT4, CCT5, CCT6A, CCT7, CD109, CD151, CD163L1, CD200, CD24, CD248, CD34, CD47, CD63, CD82, CD84, CD9, CD96, CD99, CDC42BPA, CDC42BPB, CDC42EP4,
CDH24, CDIP1, CDK18, CDK2AP1, CDK4, CDK5, CDK6, CDK8, CDKN1B, CDON, CDPF1, CDR2L, CECR2, CELF2, CELSR2, CEMIP2, CEP170, CERS6, CFDP1, CFH, CGAS, CHCHD6, CHD1, CHD7, CHML,
CHN1, CHRDL1, CHRFAM7A, CHRNA1, CHST11, CHST2, CHSY1, CIAO3, CIAPIN1, CIB1, CIDEB, CILK1, CISH, CKAP4, CLCN7, CLEC11A, CLEC12A, CLEC14A, CLEC1B, CLEC20A, CLIC1, CLMN, CLPX, CLSTN1, CLTC,
CLUH, CMPK1, CMTM7, CNBP, CNDP2, CNOT6, CNOT7, CNPY3, COBL, COG6, COL27A1, COL5A1, COL9A3, COMMD3-BMI1, COMMD9, COPS3, CORO2B, CPAMD8, CPLANE1, CPM, CPNE7, CPOX, CPT1A, CPXM1, CRACD,
CRAMP1, CREB3L1, CRIM1, CRISPLD1, CRTAP, CRTC3, CRY1, CRYL1, CSMD1, CSNK1E, CSPG4, CSRP2, CTBP2, CTDNEP1, CTDSPL, CTHRC1, CTIF, CTNNA1, CTNNBL1, CTNS, CTSA, CTSB, CTSD, CUEDC1, CUEDC2,
CXXC5, CYFIP1, CYRIA, CYTH3, DACT1, DAGLB, DBN1, DCTD, DCTN1, DDAH2, DDB2, DDIT4L, DDN, DDX1, DDX3Y, DDX46, DDX60, DDX60L, DECR2, DEPP1, DGCR6L, DGLUCY, DHX32, DHX33, DIAPH2,
DIP2B, DIP2C, DIPK1B, DISC1, DKC1, DLAT, DLG5, DNAAF9, DNAJC12, DNM1, DNMT3A, DNTT, DOCK7, DOK7, DPEP1, DPH2, DPYSL2, DRAP1, DRAXIN, DTX3L, DUSP12, DUSP16, DUSP3, DUSP6, DUSP7,
DVL2, DYNC1I2, DYRK2, DYRK3, EBF1, EBNA1BP2, EBPL, ECH1, ECHDC1, ECHS1, ECI2, EDA, EDARADD, EEF1A1, EEFSEC, EFCAB13, EFNA1, EFNB2, EGLN1, EHBP1L1, EHMT2, EID1, EIF1AY, EIF2AK2, EIF2B3,
EIF3C, EIF4A1, EIF4B, EIF4G2, EIF5AL1, ELAC2, ELAVL1, ELFN2, ELOVL2, EMILIN2, ENC1, ENDOD1, ENG, ENO1, ENO2, ENPEP, ENPP2, EPAS1, EPB41, EPB41L1, EPB41L2, EPDR1, EPHB4, EPHX1, ERAP2,
ERCC5, ERG, ERGIC1, ERI3, ERP29, ESAM, ESD, ESF1, ESYT1, ETFA, ETS2, ETV5, ETV6, EVC, EXO5, EXOC6B, EXOSC5, EYA4, F2RL3, FAIM, FAM120A, FAM162A, FAM171A1, FAM171A2, FAM89B,
FAR2, FAT1, FBL, FBLN7, FBRSL1, FCGR2A, FERMT2, FERMT3, FES, FGF9, FGFBP3, FGFR1, FGFRL1, FJX1, FKBP3, FLII, FMNL2, FMNL3, FNBP1L, FNIP2, FOXJ2, FOXL1, FOXO1, FOXO3B, FOXO6,
FOXRED2, FPGS, FRMD4B, FTCDNL1, FTL, FTSJ3, FUOM, FURIN, FUT4, FXR2, FYCO1, FZD2, GAB2, GAB3, GABARAP, GABBR1, GALK1, GALM, GALNT14, GALNT2, GANC, GAPDH, GAS1, GAS7, GATA3,
GATM, GBE1, GBP1, GBP4, GCNT1, GCSH, GDF11, GDI2, GDPD5, GEMIN4, GFRA1, GIMAP2, GIT1, GJA3, GKN1, GLDC, GLI3, GLIPR2, GLO1, GLRX, GLRX3, GLRX5, GLUL, GLYAT, GNA15,
GNAI1, GNAI2, GNB1L, GNG12, GNG2, GNG7, GNPDA1, GNPNAT1, GNS, GOLGA7B, GOLM1, GP5, GPHN, GPIHBP1, GPM6B, GPR155, GPR161, GPR174, GPR176, GPRASP1, GPRASP2, GPRC5B, GPRIN1, GPSM1, GPX1,
GPX7, GRAMD1A, GRAMD1B, GRB10, GREB1, GRID2IP, GRK6, GRPEL1, GSTM1, GSTM4, GTF2H2C_2, GTF2IRD1, GTF3A, GTF3C1, GTPBP6, GUCY1A1, GUCY1B1, GYS1, GZMA, GZMK, H1-10, HACD1, HACD2, HACD3, HAP1,
HBEGF, HCLS1, HDAC2, HDAC3, HDAC5, HDDC2, HDGF, HDGFL3, HDHD5, HEBP1, HERC5, HEXB, HHEX, HIBCH, HIPK2, HIRA, HLA-DRB3, HLTF, HMGB1, HMGN5, HNRNPA1, HNRNPA2B1, HNRNPA3, HNRNPD, HNRNPDL,
HNRNPH2, HNRNPK, HNRNPL, HNRNPM, HOMER1, HOMER2, HOOK2, HPDL, HPS4, HRH2, HRNR, HS3ST3B1, HS6ST1, HSD17B11, HSD17B4, HSP90AA1, HSP90AB1, HSPA4, HSPA8, HSPB1, HSPD1, HSPE1, HYAL2, HYI, IARS2,
ID4, IDH2, IFFO2, IFI16, IFI44, IFIT1, IFIT2, IFIT3, IFIT5, IFITM2, IFT56, IGFBP4, IGLL1, IGSF3, IKZF2, IL12RB2, IL17D, IL27RA, IL7R, IMPA1, INAFM2, INF2, INKA1, INPP4A, INSR,
IPCEF1, IPO11, IQGAP2, IRAG1, IRAK1, IREB2, IRF2BP2, IRS2, IRX1, IRX3, ISG15, ISM1, ITGA4, ITGA5, ITGA6, ITM2A, ITM2B, ITM2C, IVD, JADE3, JARID2, JUP, KARS1, KAZN, KBTBD11,
KCNJ12, KCNJ2, KCNS3, KCTD15, KCTD17, KDM1A, KDM1B, KDM5B, KDSR, KIAA1549, KIF13A, KIF1B, KIF20B, KIF26A, KIF3C, KIT, KLF2, KLF3, KLF7, KLHDC3, KLHL21, KLHL8, KPNA1, KPNA3, KRT80,
KTN1, LAIR1, LAMP5, LAPTM4A, LAPTM4B, LAPTM5, LATS2, LCN10, LCN6, LDB2, LDHB, LDLRAD3, LDLRAD4, LDLRAP1, LEF1, LGALS3BP, LGALS8, LGR5, LGR6, LHFPL6, LIG4, LIMD1, LIX1L, LLGL1, LMAN1,
LMF1, LMNB1, LNX1, LPAR5, LPAR6, LRFN1, LRP11, LRP5, LRP6, LRPPRC, LRRC15, LRRC58, LRRC7, LRRC8C, LRRCC1, LTBP3, LY6E, LYAR, LYPLA1, LYSMD2, MACROD1, MACROH2A1, MAD1L1, MAD2L2, MAGED1,
MAGED4, MAGED4B, MAGEH1, MAGI3, MAML2, MAN2A2, MAP10, MAP1B, MAP2K3, MAP3K20, MAP3K4, MAP3K6, MAPK1, MAPKAPK2, MAPKAPK3, MARK1, MARK4, MARVELD1, MAT2B, MATR3, MBOAT2, MCAM, MCU, MDFI, MDK,
MEF2A, MEF2C, METRN, METTL13, METTL16, MEX3A, MFGE8, MGAT4A, MGAT5, MGAT5B, MIMS2, MIS18BP1, MKRN3, MKS1, MLKL, MLLT11, MLXIP, MMP11, MMP12, MOB1A, MOB1B, MOV10, MPP2, MPP3, MPP7,
MPPED2, MPRIP, MPST, MPZL1, MRAP2, MRC2, MRPL24, MRPL30, MRPL42, MSANTD3-TMEFF1, MSI2, MSN, MSR1, MSRA, MSRB2, MT1F, MT1G, MT1H, MT1X, MT2A, MTDH, MTMR6, MTSS2, MXI1, MYADM,
MYBBP1A, MYCBP2, MYH10, MYL6B, MYLK, MYO10, MYO15B, MYO18A, MYO18B, MYO1B, MYO5C, MYOZ3, NAA38, NAAA, NAALADL2, NABP2, NADK2, NAE1, NARS2, NASP, NAV1, NCF4, NCKAP1L, NCKAP5L, NCOR1,
NDRG4, NDST1, NDUFS4, NECTIN2, NEDD4L, NEIL2, NEK6, NENF, NEO1, NEURL1B, NEXN, NFIX, NFRKB, NHP2, NHSL1, NIP7, NIPSNAP1, NKAIN4, NKD2, NLGN2, NLRP6, NME1, NME4, NMI, NMT2,
NNT, NOD1, NOL3, NOL4L, NOMO2, NPM1, NPRL3, NPY, NR3C1, NRAS, NRBP1, NRCAM, NREP, NRG3, NRGN, NRIP1, NRM, NRN1, NRP2, NRROS, NSA2, NSG1, NSMAF, NTHL1, NTN1,
NUCB1, NUCB2, NUDC, NUDT11, NUDT4, NUMA1, NUP88, NUP93, NXN, NYNRIN, OAF, OBSCN, OCRL, OPALIN, OPN3, ORAI3, OSBPL11, OSBPL1A, OSBPL6, OTUD1, OXCT1, P3H4, PA2G4, PACS1, PACSIN3,
PAFAH1B1, PAG1, PAIP2, PALD1, PAN3, PAQR7, PARD3, PARP1, PARP12, PARP14, PARP15, PARP3, PARP4, PARP9, PAX5, PBX3, PCBP4, PCCA, PCDHGA5, PCNP, PCOLCE2, PCYOX1, PDE3B, PDGFA, PDGFRA,
PDGFRB, PDIA6, PDLIM1, PDS5A, PDS5B, PEBP1, PELI2, PELP1, PEMT, PEPD, PER1, PERCC1, PFAS, PFKL, PFKP, PFN1, PGBD5, PGGHG, PGK1, PGM2, PGM2L1, PHACTR1, PHB1, PHETA1, PHF14,
PHF21B, PHF23, PHLDB2, PHLPP1, PHYH, PHYHD1, PIGM, PIGU, PIGY, PIK3AP1, PIK3C2B, PIK3CG, PIK3R1, PIK3R2, PIK3R5, PIK3R6, PIMREG, PIP4K2B, PKM, PKN1, PKN3, PLAUR, PLCH1, PLD4, PLD6,
PLEKHG4B, PLEKHO1, PLIN3, PLSCR1, PLSCR3, PLXNB1, PLXNC1, PLXND1, PM20D1, PNMA1, PODXL, POLR1A, POLR1D, POLR2B, POLR2E, POLR3K, POMGNT2, POMP, POPDC1, POU3F3, PPFIA4, PPFIBP1, PPM1F, PPM1H, PPP1CB,
PPP1R10, PPP1R14B, PPP1R18, PPP2R5D, PPP3CA, PPP4R1, PPP6R1, PRDX1, PRDX3, PREX1, PRG2, PRIM1, PRKCH, PRKCZ, PRKD2, PRKX, PRMT2, PRMT5, PRNP, PROC, PROSER2, PRPF19, PRPF8, PRPSAP2, PRR5,
PRRC2B, PRRT4, PRUNE2, PRXL2A, PRXL2B, PRXL2C, PSD3, PSMA6, PSMB6, PSME1, PSME2, PSMG1, PTEN, PTGDR, PTGER2, PTGES3, PTGR3, PTK7, PTMA, PTP4A1, PTP4A3, PTPDC1, PTPN1, PTPN12, PTPN6,
PTPRE, PTPRF, PTPRJ, PTPRK, PTPRM, PTPRS, PUM3, PWP1, PXDN, PXMP2, PXYLP1, PYGB, PYURF, QRSL1, QTRT2, RAB11FIP5, RAB13, RAB15, RAB17, RAB20, RAB31, RABEP1, RABEPK, RACK1, RAG1,
RAG2, RAI14, RALB, RALGDS, RANGRF, RAP1GDS1, RARG, RASA3, RASD1, RASEF, RASL10B, RASL11B, RASSF10, RASSF3, RAVER2, RB1, RBM3, RBM43, RBMX, RBP1, RCAN1, RCBTB1, RCN1, RCOR1, RCOR2,
RCSD1, RDX, REEP3, REPS1, REST, RET, RETREG1, RFK, RFXAP, RGMA, RGS12, RGS16, RHOB, RHOBTB1, RHOBTB3, RHOC, RHOT1, RHOU, RHPN1, RIBC2, RIC8B, RIDA, RIMS3, RIPOR1, RNASE12,
RNASE6, RNASEL, RNF11, RNF130, RNF135, RNF138, RNF141, RNF182, RNF213, RNPEP, RORA, RPAIN, RPAP3, RPL15, RPL21, RPL22L1, RPL23, RPL26, RPL29, RPL3, RPL35, RPL6, RPL7, RPL7L1, RPN2,
RPS11, RPS12, RPS26, RPS3A, RPS4Y1, RPSA, RPUSD1, RRAGD, RRAS2, RRBP1, RREB1, RRN3, RRP9, RSL24D1, RTKN, RTN4, RTN4R, RTN4RL1, RTP4, RUNX1, RUSC2, RUVBL1, S100A4, S100A6, S1PR1,
S1PR3, S1PR4, SACS, SALL2, SASH3, SAT2, SATB1, SATB2, SBK1, SCAMP1, SCAMP5, SCARB2, SCCPDH, SCML1, SCML4, SCO2, SCRN3, SDAD1, SDC1, SDHA, SDK2, SELENOH, SELENON, SEMA4B, SEMA4D,
SEMA6C, SENP3, SEPTIN5, SEPTIN9, SERBP1, SERPINE2, SERPINH1, SF3A3, SF3B3, SFMBT2, SFRP5, SGPL1, SGSM2, SH2D4B, SH3BGRL, SH3BGRL3, SH3PXD2B, SH3RF1, SH3RF3, SHANK1, SHB, SIDT1, SIGIRR, SINHCAF, SKIC3,
SLC12A6, SLC16A14, SLC18B1, SLC19A1, SLC22A16, SLC25A11, SLC25A24, SLC25A29, SLC25A30, SLC25A6, SLC26A2, SLC27A5, SLC2A3, SLC2A4, SLC35D1, SLC38A2, SLC38A5, SLC38A7, SLC39A10, SLC41A1, SLC4A7, SLC8A1, SLCO5A1, SLFN11, SLFN13,
SMAD1, SMAD7, SMAD9, SMARCA2, SMARCAL1, SMARCC1, SMG6, SMIM29, SMIM3, SMIM44, SMOC2, SNAP23, SNN, SNRNP25, SNTB1, SNX18, SNX2, SNX33, SNX4, SOAT1, SOCS2, SOCS6, SOD2, SORBS1, SORBS3,
SORD, SORT1, SOX13, SOX4, SOX7, SPARC, SPAST, SPATA13, SPATA6, SPATS2L, SPIN2B, SPINK4, SPIRE1, SPNS1, SPRED1, SPRY1, SPRY2, SPSB1, SPTA1, SPTBN1, SPTBN2, SRBD1, SRC, SRPK2, SRSF3,
SRSF8, ST13, ST3GAL1, ST6GALNAC6, ST8SIA4, STAG2, STAP1, STK26, STK32B, STK38, STK39, STT3B, STUB1, STX6, STX8, SUB1, SUFU, SUPT20H, SUPT3H, SUSD1, SVIL, SYK, SYNCRIP, SYNE3, SYT3,
TAC4, TACR1, TAF7, TAFA5, TAOK3, TARBP1, TASL, TBC1D14, TBC1D16, TBC1D8, TBC1D9B, TBL1Y, TBX2, TCAF1, TCEA3, TCEAL1, TCERG1L, TCF12, TCF7L2, TCFL5, TCL1A, TCOF1, TEAD4, TENT5B, TET2,
TGFA, TGFBR2, TGFBR3, TGIF1, THAP11, THAP4, THNSL1, THOC2, THOC3, THRA, TIA1, TIE1, TIMP1, TIMP2, TJP1, TKT, TLE1, TLE2, TLE4, TM7SF3, TMCC3, TMEM121, TMEM132A, TMEM17, TMEM181,
TMEM183A, TMEM237, TMEM256, TMEM263, TMEM273, TMEM52, TMEM54, TMEM74, TMEM9, TMIE, TMPRSS4, TMSB10, TMSB4X, TMSB4Y, TMTC2, TNFRSF1B, TNFRSF21, TOM1L2, TOMM20, TOMM40, TOP2B, TOP3A, TP53I11, TP53I13, TPI1,
TPM2, TPM3, TPM4, TPP2, TPST1, TPST2, TRAF3, TRAF3IP2, TRAF7, TRAFD1, TRERF1, TRIM16, TRIM22, TRIM25, TRIM32, TRIM44, TRIO, TRIP6, TRMT10C, TRPM2, TRPV1, TRUB1, TSC22D1, TSHZ1, TSKU,
TSLIG3B, TSPAN13, TSPAN7, TSPAN8, TSPAN9, TSR1, TTC3, TTC7A, TTF1, TTLL1, TTLL12, TTYH2, TTYH3, TUBA1B, TUBB, TUBB2A, TUBB4A, TUBGCP3, TXNIP, TYRO3, UACA, UBASH3B, UBB, UBE2L6, UBL4A,
UBQLN1, UBXN10, UGT3A2, UHRF1, UIMC1, ULBP2, UMODL1, UNC119, UNC13B, UNC13D, UNC45A, USF1, USP25, USP3, USP43, USP9Y, UTRN, UTY, UXS1, VAMP5, VANGL2, VARS1, VASH2, VAV3, VDAC1,
VDAC3, VDR, VILL, VIM, VIPR2, VLDLR, VPREB1, VPREB3, VPS26A, VPS35, VPS36, VPS37B, VPS4B, VPS72, VSIG10, VWCE, WASHC2A, WDFY1, WDR12, WDR3, WDR46, WDR70, WDR72, WDR82, WIPF1,
WRAP53, XAF1, XKR4, XPNPEP2, XPO4, XRCC5, XRCC6, XRN2, YBX1, YES1, YRDC, YWHAE, YWHAQ, YWHAZ, ZAP70, ZBTB12, ZBTB18, ZBTB33, ZBTB4, ZBTB42, ZBTB47, ZC3HAV1L, ZC4H2, ZCCHC24, ZCCHC7,
ZEB2, ZFP64, ZFY, ZFYVE9, ZHX2, ZIK1, ZMYM2, ZMYM4, ZMYND11, ZNF10, ZNF148, ZNF180, ZNF185, ZNF217, ZNF22, ZNF234, ZNF254, ZNF260, ZNF286A, ZNF32, ZNF331, ZNF358, ZNF362, ZNF395, ZNF423,
ZNF426, ZNF485, ZNF512B, ZNF518A, ZNF518B, ZNF529, ZNF549, ZNF550, ZNF608, ZNF618, ZNF625, ZNF629, ZNF681, ZNF703, ZNF704, ZNF74, ZNF772, ZNF783, ZNF792, ZNF813, ZNF879, ZNRF1, ZSCAN2, ZSCAN9, ZSWIM5,
ZSWIM6

Gene set: GSE120612 7 V 5 ETOPOSIDE HUMAN
Study: GSE120612
